CPC012 A375 6H-wortmannin-10.0
Homo sapiens, Enrichr library LINCS L1000 Chem Pert

Set type: genes differentially expressed after treatment with a drug or compound
Resource: https://clue.io/

Up-regulated or higher (117):
ACTL7B, ACTL8, ADAM11, ADGRL4, AGO2, AKR1A1, ALG12, ANK2, APBA1, APBB1, APPBP2, AQP1, ARHGEF15, ARHGEF3, ARID5B, ARIH1, ART1, ATG10, ATP2C1, ATP5F1D, B4GALT4, B9D2, BAHCC1, BCL2L10, BMP10,
BRS3, BTBD3, BTN2A2, CARMIL1, CAV1, CAV2, CBLL1, CCDC106, CCND1, CD47, CDK12, CDV3, CEBPD, CERS4, CFH, CFLAR, CHMP1B, CHRNG, CLDN15, CLEC4A, CNMD, CNPY2, COL1A1, COLQ, COX5A,
CRADD, CSNK1G1, CTF1, CTRB2, CXCR3, CXCR4, CYP17A1, DDX52, DERA, DHRS12, DLEC1, DOP1A, DUSP22, EFR3A, EIF1AX, EMC8, EPB41L2, EPHA3, EPOR, ERAP1, ERG, FBXO11, FERMT2, FOXG1, GBX2,
GINS4, GLO1, GNAI3, GPC1, GPR161, GTF2H2B, HLF, HSD17B11, ITGAV, JPT2, KCNJ12, LILRB1, LTBP4, MPC2, MUC1, MYO10, NNT, NOSIP, NOTCH1, NR0B1, NR0B2, NR3C1, OR2S2, PMM2, POGLUT2,
PTK2B, PWP1, RAP1GAP, RERGL, RUSF1, SMC1A, SORBS3, SYK, SYNGR3, TAOK2, TCERG1, TLCD3A, TMCO1, VAV3, WASHC3, ZNF451, ZNF512B

Down-regulated or lower (99):
ABCG1, ABHD6, ACSL5, ADAM17, ADCK2, ADRA1A, AGK, AGPAT1, AKTIP, ALAD, ALX4, ANO10, AOAH, ARHGAP25, ARHGDIA, ASS1, B3GAT3, BATF, BIRC3, BTBD7, C14orf93, CASKIN2, CASQ2, CCL18, CD24,
CD300A, CHEK2, CLDN11, CNOT4, COPB2, CRB1, CREBBP, CSGALNACT2, DGLUCY, DMC1, DNAJB6, DOCK6, DOK4, DSG2, DYNLL1, EED, ELAVL4, EXOC2, FASTKD1, FBXW4P1, FGF2, GAS7, GATA3, GFI1B, GGTLC2,
GIT2, GJD2, GMFB, GNB1, GNG12, GRK6, HBB, HSPH1, HTR2C, HUS1, IGFALS, IGFBP1, IGHM, IL12A, INTS9, ITGA2, ITPR1, KLHL35, LINC01565, LMX1B, MELK, NOS2, NOX1, NPAS2, NREP,
NRG1, NRIP3, NRP1, PARM1, PEA15, PIGB, POP4, PPP1CA, PPP2R5D, PRAMEF11, PRKCI, PRMT8, PSG3, RADX, SMC4, SMYD3, TAPBPL, TMEM109, TMEM161A, TMEM258, TRAPPC14, YRDC, YWHAH-AS1, ZNF586
